# MGS1267 Murine heart age27wk v age16wk GSE41807

Organism: Mus musculus
Source: Enrichr library SysMyo Muscle Gene Sets
Set type: genes differentially expressed in disease samples or models against controls
Resource: http://sys-myo.rhcloud.com/

Up-regulated or higher (13):
- Amtn (amelotin)
- Amy1 (amylase 1, salivary)
- Bdh1 (3-hydroxybutyrate dehydrogenase, type 1)
- Cmpk2 (cytidine/uridine monophosphate kinase 2)
- Gm15743 (predicted gene 15743)
- Gpihbp1 (GPI-anchored HDL-binding protein 1)
- Gsta2 (glutathione S-transferase, alpha 2 (Yc2))
- Ighg2c (immunoglobulin heavy constant gamma 2C)
- Myot (myotilin)
- Poln (DNA polymerase N)
- Prkcq (protein kinase C, theta)
- Rrm2 (ribonucleotide reductase M2)
- Scn4b (sodium channel, type IV, beta)

Study: GSE41807
